6hr tacrine
Rattus norvegicus, Enrichr library TG GATES 2020

Set type: genes differentially expressed in rat or human cells and tissues after a compound
Resource: https://toxico.nibiohn.go.jp/english/

Genes (279):
Mest, Cebpd, Frzb, Dpysl2, Ccnl2, Stat3, Itga6, TCPM1, Slc41a3, Acaca, Acvr1, Zbtb4, Cdc42ep4, Ap1s3, Tcea3, Phldb2, Pcsk6, Stard4, Edem1, RT1-Ba, Wfdc2, Ccdc90b, Lrrc8d, Sypl2, Foxa3,
Slco1a4, Mad2l1bp, Dbr1, Shb, Rasgef1b, Tob2, Abcg8, Mospd3, Got1, Atxn1l, Ip6k2, Stambpl1, Pde4b, Plekhb1, Polg2, St3gal6, Cyp27b1, Pprc1, Ext1, Rcbtb2, Tmem150c, Trim5, RT1-CE5, Rsrp1, Litaf,
Irf2bp2, Slc6a6, Prkra, Actn1, Cyp1a1, Per2, Vgll4, Cyp51, Bcl2l11, Idnk, Prelid2, Skil, Insig2, Hdac2, Gclm, Pmvk, Parp14, Fabp7, Psmg3, Phlda3, LOC100910973, Tmem248, Pja2, Fcgr3a, Sephs2,
Tars3, B3gnt2, Cnn3, Fads2, Cgn, Xiap, Rcan1, Kbtbd2, Crebrf, Klf10, Ppp1r15b, Fads1, Psmd14, Gbp2, Noc2l, Prcp, Ddah1, Rrs1, Smagp, Pcbp4, Thoc5, Abcg5, Arid4b, Pla2g4a, Ankrd27,
Rarres1, Gucy1b2, Prr5, TRIM34B, Por, Lin7a, Rbpj, Idi1, Ier3, Pgk1, Fdft1, Nox4, Ppdpf, Hpgds, Ppp1r10, Tcf7l1, Poc1b, Onecut1, Bcl6, Cotl1, Pfkfb1, Fkbp5, Shld2, Ajuba, Rnf138,
Arhgap26, Veph1, Hck, Aco2, Slpi, Entpd5, Tmem263, Pelo, Pilra, Atp1b1, Zbtb22, Socs2, Tnfaip8l1, R3hdm2, Abcb1a, Shank2, Klf11, Dido1, Nr3c1, Tomt, Cav2, Il1r1, Slc8a1, Timm21, Nat8,
Lpin1, Zbtb11, Fmo3, Ptgis, Hsph1, Lasp1, Kng2, Fabp12, Hnf4a, Aspg, Prune2, Creg1, Anp32a, Cth, Rabep1, Mx1, Wnk1, Rell1, Tsc22d3, Rbm39, Ccnd1, Steap3, Tc2n, Ppp1r12a, Junb,
L3hypdh, Slc43a1, Ca8, Kif21a, Wasl, Tram1, Hdhd3, Nsdhl, Hes1, Jmjd1c, Adgrl1, Ripk2, Slc25a15, Jam2, Lima1, Cxcl1, Rora, Mafb, Sgk1, Oaz2, Synpo, Tent5c, Dhrs3, Scly, Lrat,
Eepd1, Adipor2, Pdhb, Siva1, Atp23, Onecut2, Dnaaf9, Slco1b2, H6pd, Slc6a9, Pdgfrb, Acer2, Nr0b2, Siglecf, Reps2, Cldn25, Akip1, Pawr, Rexo4, Asl, Gngt2, Nnmt, Akr7a3, Nedd9, Myc,
Paqr7, Nrbp2, Coq8a, Alas1, Myo1b, Phf23, Fermt2, Abhd5, Ifrd1, Noct, Hhex, Gsap, Efna1, Slc25a25, Cyp17a1, Chd1, Tcf7l2, Abtb3, Rt1-ec2, Ahctf1, S1pr2, Ephx2, Trip6, Ibtk, Riok2,
Il6r, Carhsp1, Ccnd2, Arrdc3, Pdk4, Xbp1, Palmd, Ly86, Cryl1, Asap2, Cebpz, Pabpn1, Nectin2, Nrip1, Pxylp1, Hmgcs1, Setd5, Kmt2e, Yars2, Ralgps2, LOC102549203, Pla2g12a, Aqp8, Gmps, RGD1559600,
Elf1, Clec4a1, C5h1orf210, Itpr1
